Set: PALM
Organism: Homo sapiens
Source: Harmonizome dataset CM4AI KOLF21J CRISPRi Gene Perturbation Atlas
Set type: gene perturbation
Association: gene-gene perturbation associations by differential expression of gene A following perturbation of gene B
Measurement: gene expression by RNA-seq
paralemmin. This gene encodes a member of the paralemmin protein family. The product of this gene is a prenylated and palmitoylated phosphoprotein that associates with the cytoplasmic face of plasma membranes and is implicated in plasma membrane dynamics in neurons and other cell types. Several alternatively spliced transcript variants have been identified, but the full-length nature of only two transcript variants has been determined. [provided by RefSeq, Jul 2008] (NCBI Entrez Gene Database, 5064)

Increased expression (246):
LAPTM5, BMP8B, COL16A1, SIGLEC6, XCL1, ADH1A, GABRA6, SSTR5, C19orf38, REN, BIRC7, PDE7B, DSG3, SLC6A3, ADAMTS9, SCG2, ROBO4, SLC16A11, CABP4, GLUD2, CCNB3, RASSF10, FFAR4, TRPV2, TNS4,
PRR22, PRR29, HIC1, ZNF804A, PMCH, RHOJ, ABRA, CLEC2A, NRGN, LOXL4, CHRNB3, SP6, PRSS36, C8orf74, SYCE3, YY2, NPIPA3, PTK6, FAM216B, SLC22A13, UBE2NL, THSD1, NLRP3, TMPRSS11F, OR9H1,
STING1, RAG2, LTB4R2, TBC1D24, DUSP2, TMPRSS7, TMPRSS4, LOC124905976, FAM228A, GATA2, ALPG, TEDC1, CIMIP4, TBC1D3I, LITAFD, LIPT2-AS1, ZNF593OS, TEX13D, TMEM225B, KASH5, DEPP1, SMIM41, NDP, COX8C, CYP3A7,
CIDEB, CLIP4, AGT, PCDHB10, PCDHA7, CAPN14, ACTL10, OR2A7, ECT2L, ZIC4, DMBX1, SAMD11, SAMD15, PGA5, EXOC3L4, SPDYC, C1QL3, PRRT4, TLR9, TLR4, OVOL3, SIX6, NLRP1, KISS1, ANKRD61,
CD27, CXCR4, QRFP, GCGR, KLHL6, KLF1, SLA, GABRB1, ABCG8, TMEM132D, EBF2, NPPA, RPA4, RIN1, SMYD1, DDI1, DUOX2, HSD11B1, INPP1, IL1A, MUC19, PPP1R14C, DRD2, GRIN3B, CNGB3,
THBD, TLR10, MAB21L3, CD248, PCDHA11, SAMD5, ITGB7, ABTB1, FAM177B, KLHL41, TPPP2, PRSS55, FOXS1, NAT16, TRPM8, SLC51B, SNTN, PLA2G2C, BIN2, MTRR, CEND1, FBXO15, TRAM1L1, LY6G5C, EVI2A,
NPM2, ANXA1, TCN1, SLC36A2, GRAPL, FADS6, POU3F2, NPAS4, ADAM29, RGR, HHATL, LAMB3, TM4SF19, LCOR, LEMD2, CCDC63, KANK4, HACD4, SPN, DHX40, IL23A, ZNF774, ZFYVE27, FBXO2, TMBIM6,
RASSF6, TKT, TNFSF13B, PDCD6IP, NAA20, GHRL, EEIG1, WNT3, NKIRAS1, ARMC6, COX6A1, PLA2G4C, CASKIN1, MORN3, H4C11, C19orf84, CTRL, PPP1R13B, ATL3, GCC2, CDK13, NDUFA10, PROCR, ABHD10, TMEM50A,
SERINC5, ALG13, SH3PXD2A, SYMPK, ANKRD40, KLHL4, SMU1, BLTP2, NDUFA7, C11orf42, CD101, ZNF106, NEO1, EMC9, SOCS4, F11R, GCC1, MCTS1, PRDM15, HJURP, DOCK5, CFAP95, ICE1, KLHDC10, LMTK2,
BMP2K, MDH1B, RNF168, IGSF6, PTGES, CLDN1, NRIP2, RAB27B, FAM222A, RBPJL, CD200R1L, TCEAL9, UBASH3B, MYG1, RTN4, DAPK3, VPS26C, CALHM6, OSBPL3, GMIP, SLC25A6

Decreased expression (133):
- MPZ (myelin protein zero)
- SLC5A2 (solute carrier family 5 member 2)
- OR2H2 (olfactory receptor family 2 subfamily H member 2)
- EPN3 (epsin 3)
- ARMCX6 (armadillo repeat containing X-linked 6)
- RHOXF2 (Rhox homeobox family member 2)
- SEMA3B (semaphorin 3B)
- HTR2B (5-hydroxytryptamine receptor 2B)
- VILL (villin like)
- DENND3 (DENN domain containing 3)
- LTF (lactotransferrin)
- PRDM6 (PR/SET domain 6)
- PTPN7 (protein tyrosine phosphatase non-receptor type 7)
- SMG7 (SMG7 nonsense mediated mRNA decay factor)
- TRAF3IP3 (TRAF3 interacting protein 3)
- B3GNT3 (UDP-GlcNAc:betaGal beta-1,3-N-acetylglucosaminyltransferase 3)
- NPIPA7 (nuclear pore complex interacting protein family member A7)
- SHE (Src homology 2 domain containing E)
- OXCT2 (3-oxoacid CoA-transferase 2)
- SLCO1B1 (solute carrier organic anion transporter family member 1B1)
- ARRDC2 (arrestin domain containing 2)
- LCN10 (lipocalin 10)
- ZSCAN20 (zinc finger and SCAN domain containing 20)
- TRIM72 (tripartite motif containing 72)
- GPR179 (G protein-coupled receptor 179)
- CYB561D1 (cytochrome b561 family member D1)
- CFAP144 (cilia and flagella associated protein 144)
- INKA1 (inka box actin regulator 1)
- CCDC178 (coiled-coil domain containing 178)
- ZPBP (zona pellucida binding protein)
- SPACA9 (sperm acrosome associated 9)
- NRG4 (neuregulin 4)
- TNFRSF11B (TNF receptor superfamily member 11b)
- EPHA3 (EPH receptor A3)
- RNF207 (ring finger protein 207)
- PROC (protein C, inactivator of coagulation factors Va and VIIIa)
- HCFC1R1 (host cell factor C1 regulator 1)
- PKHD1 (PKHD1 ciliary IPT domain containing fibrocystin/polyductin)
- LDLRAD2 (low density lipoprotein receptor class A domain containing 2)
- CBX4 (chromobox 4)
- RAB37 (RAB37, member RAS oncogene family)
- ACTR5 (actin related protein 5)
- GABRE (gamma-aminobutyric acid type A receptor subunit epsilon)
- SLC22A17 (solute carrier family 22 member 17)
- LIN9 (lin-9 DREAM MuvB core complex component)
- C15orf61 (chromosome 15 open reading frame 61)
- HLA-DQB1 (major histocompatibility complex, class II, DQ beta 1)
- PRIMA1 (proline rich membrane anchor 1)
- ZNHIT2 (zinc finger HIT-type containing 2)
- PALM (paralemmin)
- RYR3 (ryanodine receptor 3)
- CPNE2 (copine 2)
- RDH5 (retinol dehydrogenase 5)
- UMPS (uridine monophosphate synthetase)
- SUGP1 (SURP and G-patch domain containing 1)
- GLI2 (GLI family zinc finger 2)
- TAP2 (transporter 2, ATP binding cassette subfamily B member)
- RHBDD1 (rhomboid domain containing 1)
- ECE2 (endothelin converting enzyme 2)
- ATAD2B (ATPase family AAA domain containing 2B)
- PCDHGA8 (protocadherin gamma subfamily A, 8)
- LIPG (lipase G, endothelial type)
- H2AC6 (H2A clustered histone 6)
- SLC29A1 (solute carrier family 29 member 1 (Augustine blood group))
- C1orf226 (chromosome 1 open reading frame 226)
- ZNF529 (zinc finger protein 529)
- NRIP1 (nuclear receptor interacting protein 1)
- RIC1 (RIC1 partner of RAB6A GEF complex)
- SLC26A5 (solute carrier family 26 member 5)
- SLITRK4 (SLIT and NTRK like family member 4)
- DDAH2 (DDAH family member 2, ADMA-independent)
- TSPAN5 (tetraspanin 5)
- DHFR2 (dihydrofolate reductase 2)
- ALAD (aminolevulinate dehydratase)
- SOD3 (superoxide dismutase 3)
- HARBI1 (harbinger transposase derived 1)
- FAM110D (family with sequence similarity 110 member D)
- SNRPA (small nuclear ribonucleoprotein polypeptide A)
- ZNF841 (zinc finger protein 841)
- CPEB1 (cytoplasmic polyadenylation element binding protein 1)
- SOX30 (SRY-box transcription factor 30)
- H2BC12 (H2B clustered histone 12)
- RSPO2 (R-spondin 2)
- DTWD2 (DTW motif tRNA-uridine aminocarboxypropyltransferase 2)
- C1S (complement C1s)
- DOCK2 (dedicator of cytokinesis 2)
- PCID2 (PCI domain containing 2)
- MYLK4 (myosin light chain kinase family member 4)
- GSTM2 (glutathione S-transferase mu 2)
- SRSF6 (serine and arginine rich splicing factor 6)
- SV2A (synaptic vesicle glycoprotein 2A)
- KYAT1 (kynurenine aminotransferase 1)
- ZDHHC17 (zDHHC palmitoyltransferase 17)
- IKBKE (inhibitor of nuclear factor kappa B kinase subunit epsilon)
- SNX12 (sorting nexin 12)
- DLGAP4 (DLG associated protein 4)
- COLQ (collagen like tail subunit of asymmetric acetylcholinesterase)
- SOX15 (SRY-box transcription factor 15)
- CHAF1A (chromatin assembly factor 1 subunit A)
- MAOB (monoamine oxidase B)
- TSKU (tsukushi, small leucine rich proteoglycan)
- CDC42EP1 (CDC42 effector protein 1)
- LRRC39 (leucine rich repeat containing 39)
- PCGF1 (polycomb group ring finger 1)
- NAALADL1 (N-acetylated alpha-linked acidic dipeptidase like 1)
- PRUNE1 (prune exopolyphosphatase 1)
- FLT1 (fms related receptor tyrosine kinase 1)
- ADAMTS16 (ADAM metallopeptidase with thrombospondin type 1 motif 16)
- SPC24 (SPC24 component of NDC80 kinetochore complex)
- LOC728743 (zinc finger domain-containing protein LOC728743)
- PPP1R37 (protein phosphatase 1 regulatory subunit 37)
- FAM120AOS (family with sequence similarity 120 member A opposite strand)
- ATF7IP2 (activating transcription factor 7 interacting protein 2)
- SHMT1 (serine hydroxymethyltransferase 1)
- MYL12A (myosin light chain 12A)
- DDR1 (discoidin domain receptor tyrosine kinase 1)
- GLMP (glycosylated lysosomal membrane protein)
- MAPK12 (mitogen-activated protein kinase 12)
- NUDT15 (nudix hydrolase 15)
- RBP2 (retinol binding protein 2)
- PYGM (glycogen phosphorylase, muscle associated)
- ZNF540 (zinc finger protein 540)
- TCEAL1 (transcription elongation factor A like 1)
- TRIM21 (tripartite motif containing 21)
- YIPF2 (Yip1 domain family member 2)
- SLC35E3 (solute carrier family 35 member E3)
- SOX4 (SRY-box transcription factor 4)
- SHISA6 (shisa family member 6)
- TAGLN2 (transgelin 2)
- COPB2 (coat protein complex I subunit beta 2)
- DUSP12 (dual specificity phosphatase 12)
- ADCY1 (adenylate cyclase 1)
- SPTY2D1 (SPT2 chromatin protein domain containing 1)
